Organism: Rattus norvegicus
Source: Enrichr library Drug Perturbations from GEO 2014
Set type: genes differentially expressed after treatment with a drug or compound
Resource: http://www.ncbi.nlm.nih.gov/geo/

Up-regulated or higher (197):
Fkbp5 Tgif1 AI146250 Tcp11l2 BE098739 Hnrnpa3 Tnc Dclre1b Txnip Rasl11b Ier3 Sgk1 Cd83 AW524563 Plk2 Arl4a Gadd45b BF403703 Igfbp3 BF398091 1384087_AT Cd79b Otud1 Bcl6 BE113397
Eif1 Glul Foxq1 AI029798 Btnl5 Gdf15 AI045459 BG372243 BE111349 Adamts1 AI576469 AI717218 Ptgs2 AI598401 Gadd45a AW435170 Igg-2a Srsf6 AI598339 Ighvl1 Cdc37l1 Arl4d Cav2 BF405616 BI294633
Ier2 AA945877 Fcrla BE095699 C1h19orf48 Tubb4b AA893807 Reg3b BE103875 Pou2af1 BE107527 Rgs1 N4bp2l1 Adipoq Errfi1 Zfp354a Hbb-bt Ccl9 Nr4a3 BI294763 Crem Zfp36l2 BG380279 Thrsp Net1
Fabp4 AI547876 Fabp6 Dusp1 BF417625 Lratd1 BF282187 AI410438 Gga2 Cdo1 BF408105 Chac1 Cxcl1 BI303073 Reg3g Ms4a1 Ccl2 Nfkbia Cfd Hbb-b1 Vhl Pnrc1 BG375163 AA945491 1382931_AT
Pnn Cyp2u1 LOC100363606 Msn AI410861 AW142765 Ltbp1 Snhg4 Idi1 Fhl1 Col5a2 AI502798 Atf4 Egr1 Gem Bhlhe40 AI169749 Glycam1 Pdk4 1389230_AT Grem1 Ptpn22 Hba-a2 Dnajb1 AI710284
Ypel5 BM386061 Cxcr4 Arrdc4 Ccl21 Ier5 Elk4 Ddit3 Ip6k2 AI177159 BE110674 BG670036 Satb1 Sowahc Slc38a2 Cdkn1a Ccnl1 Btnl8 Clu Vcam1 Cxcl13 AI012884 Lpl Col3a1 Fam43a
Areg Ptprc Fn1 BF386770 Spidr BG381414 Wsb1 Ackr3 AI070558 Gadd45g BF410042 Rgcc Cipc BI303527 Klf2 Jun Herpud1 Birc3 Coro1a S1pr1 Klf9 Gzmb Gzmbl3 Per1 BI289963
P2ry10 Noct Tsc22d3 Fcmr Cebpd Btnl4 Ccng1 H33093 Rgs2 Rhob AI408351 Ca3 Lcp1 Ddit4 Col4a5 Lyve1 AI178157 Srsf5 Nr0b2 Cr2 Dusp6 LOC100362543

Down-regulated or lower (166):
Acsl3, BG670822, BF402416, BF404968, Susd2, Fhip2a, AW920944, Coq6, Plekha1, BE116111, Txnrd1, Pdzk1, Tpm1, BF401102, Ccng2, Sulf2, AW524173, AI408191, Lpin2, Pmp22, BE117361, BF397554, Shroom3, Ghrl, BE105683,
Jag1, AI236320, Flvcr2, BM390334, Gramd1c, Cyp4a3, AA955494, BF402566, AI511367, Slc5a1, Fam193a, BI292687, Slc41a2, Sptbn1, Lnx1, AI145497, Slc16a10, Kcnk10, Rapgef2, Ptpn4, AA860039, BM385284, BE114007, Eepd1, Pcdh1,
Cbl, Samd8, Nfe2l2, AI454681, Por, Znf750, Pparg, Mgam, AI045633, Ace, Fam13a, BM385853, Treh, Gprc5a, BG668689, Mme, Aqp3, AW527787, Smlr1, Per2, Sgk2, BE105669, AI179372, BF285372, BF546770,
AI233902, Cdca8, Hopx, 1374676_AT, Ugt2b15, Tmem120a, Atp8b1, Hycc2, BF522317, AI228240, AI145547, Abcb1a, AI602542, Abhd2, BF418338, Pck1, Nuak2, BI281615, BE108374, Aplp1, Pals1, Lpar6, BE107317, Dgat2, Slc6a8,
Agpat1, Acta1, BG665051, Onecut2, Zeb2, BF405090, Slc5a12, Herc1, Abcc2, Chrm3, Gata4, Mllt10, Gpd1, Rab30, Kat6a, AI385237, Gpd2, Epb41l3, BI288533, Entpd5, Eps8, Mxd1, BI291436, Tnfrsf21, Rsrp1,
Cndp2, Adipor2, Bfar, Slc16a3, Slc25a10, BF396390, Nt5e, Creb3l2, BF397791, BF389473, Phospho1, Lpgat1, Tcf7l2, AA924048, AA963228, Slc40a1, Slc20a1, Prss35, Slc2a5, Fa2h, Rcor1, Akp3, Lrrc8a, Bco1, Lmo7,
Rps6ka5, Ppargc1a, BE099283, Angptl4, Tpr, BF386742, 1383971_AT, Cyp4b1, Slc43a2, AI101500, Tshz1, AI231080, Tmcc1, Adgrl2, Stfa3, Rdh7

Gene list: irinotecan rattus norvegicus gpl1355 jejunum gds3466 chdir
Study: GDS3466
